Organism: Homo sapiens
Source: Enrichr library LINCS L1000 Chem Pert
Set type: genes differentially expressed after treatment with a drug or compound
Resource: https://clue.io/

Up-regulated or higher (98):
EGR1, PDZD2, TP53, CHI3L1, DDIT3, SCG2, TXNL4B, TCEAL9, TSC22D3, TPP1, IDS, BTG3, ARMCX1, IER5, CD8A, PRAF2, EGR2, GPATCH8, CDC42EP3, FOXO4, RBKS, HPGD, EGR3, KDM3A, PAN2,
BEX1, TMEM158, RAD9A, EZH2, SERPINI1, PNMA2, SIRT1, NR4A1, CCNG2, SQSTM1, ADAM28, EXOSC4, SOCS2, PIEZO2, CCL5, TMEM176B, ITGA7, IER2, IGF1, CIRBP, H2BC5, AKR7A2, FOS, FOSL1, MT1E,
OPTN, PPP1R15A, FOSB, PSMB9, AZGP1, H1-10, ARID4B, HSPB8, BEX3, SFRP4, SPRY1, CHRDL1, NFKB2, DEPP1, TMSB15A, IRF1, TTC17, FAM117A, MAP1LC3B, EIF5, SCAND1, CDKN1B, N4BP2L1, MEOX2, HLA-E,
BAG3, AAMDC, DDB2, OSER1, DNAJB2, HSD17B11, PSMB8, GDF15, GADD45A, RNF103, DUSP1, TKTL1, PHYH, CDC34, LINC00342, CD69, FHL1, INSM1, BTBD3, TUBB2A, RELB, ATF3, H1-0

Down-regulated or lower (70):
- ACTR2 (actin related protein 2)
- ARL4C (ARF like GTPase 4C)
- ATIC (5-aminoimidazole-4-carboxamide ribonucleotide formyltransferase/IMP cyclohydrolase)
- C1QBP (complement C1q binding protein)
- CCL2 (C-C motif chemokine ligand 2)
- CCNA2 (cyclin A2)
- CD163 (CD163 molecule)
- CEACAM5 (CEA cell adhesion molecule 5)
- COBLL1 (cordon-bleu WH2 repeat protein like 1)
- CORO1A (coronin 1A)
- CTSZ (cathepsin Z)
- CXCL1 (C-X-C motif chemokine ligand 1)
- DDIT4 (DNA damage inducible transcript 4)
- ENO1 (enolase 1)
- EPCAM (epithelial cell adhesion molecule)
- GALNT3 (polypeptide N-acetylgalactosaminyltransferase 3)
- GJA1 (gap junction protein alpha 1)
- GPI (glucose-6-phosphate isomerase)
- HDDC2 (HD domain containing 2)
- HEPH (hephaestin)
- HIRA (histone cell cycle regulator)
- HPRT1 (hypoxanthine phosphoribosyltransferase 1)
- HSPD1 (heat shock protein family D (Hsp60) member 1)
- IGKC (immunoglobulin kappa constant)
- IL1R2 (interleukin 1 receptor type 2)
- IL1RN (interleukin 1 receptor antagonist)
- IPO5 (importin 5)
- ITGA6 (integrin subunit alpha 6)
- ITGB6 (integrin subunit beta 6)
- JAG1 (jagged canonical Notch ligand 1)
- LBH (LBH regulator of Wnt signaling pathway)
- LGALS3BP (galectin 3 binding protein)
- LMNB1 (lamin B1)
- MMP12 (matrix metallopeptidase 12)
- NAT1 (N-acetyltransferase 1)
- NFIB (nuclear factor I B)
- NUTF2 (nuclear transport factor 2)
- PGAM1 (phosphoglycerate mutase 1)
- PGM1 (phosphoglucomutase 1)
- PIK3R1 (phosphoinositide-3-kinase regulatory subunit 1)
- PKM (pyruvate kinase M1/2)
- PKP4 (plakophilin 4)
- PSD3 (pleckstrin and Sec7 domain containing 3)
- PSPH (phosphoserine phosphatase)
- PUDP (pseudouridine 5'-phosphatase)
- QPRT (quinolinate phosphoribosyltransferase)
- RAB25 (RAB25, member RAS oncogene family)
- RCC1 (regulator of chromosome condensation 1)
- RIOX2 (ribosomal oxygenase 2)
- S100A8 (S100 calcium binding protein A8)
- S100A9 (S100 calcium binding protein A9)
- S100P (S100 calcium binding protein P)
- SCD (stearoyl-CoA desaturase)
- SEH1L (SEH1 like nucleoporin)
- SLC2A1 (solute carrier family 2 member 1)
- SMARCA2 (SWI/SNF related BAF chromatin remodeling complex subunit ATPase 2)
- SYNCRIP (synaptotagmin binding cytoplasmic RNA interacting protein)
- TBL1XR1 (TBL1X/Y related 1)
- TCFL5 (transcription factor like 5)
- TFRC (transferrin receptor)
- TGFBR3 (transforming growth factor beta receptor 3)
- THBS1 (thrombospondin 1)
- TKT (transketolase)
- TMEM97 (transmembrane protein 97)
- TPM4 (tropomyosin 4)
- TREM1 (triggering receptor expressed on myeloid cells 1)
- URI1 (URI1 prefoldin like chaperone)
- VCAN (versican)
- VSNL1 (visinin like 1)
- YWHAB (tyrosine 3-monooxygenase/tryptophan 5-monooxygenase activation protein beta)

Gene list: LJP008 HCC515 24H-AZ20-10
